# LJP006 BT20 3H-linifanib-3.33

Organism: Homo sapiens
Source: Enrichr library LINCS L1000 Chem Pert
Set type: genes differentially expressed after treatment with a drug or compound
Resource: https://clue.io/

Up-regulated or higher (26):
- ETS2 (ETS proto-oncogene 2, transcription factor)
- ITM2C (integral membrane protein 2C)
- CTTN (cortactin)
- PAM (peptidylglycine alpha-amidating monooxygenase)
- RNF139 (ring finger protein 139)
- NPTX2 (neuronal pentraxin 2)
- GRB14 (growth factor receptor bound protein 14)
- CA2 (carbonic anhydrase 2)
- TMOD1 (tropomodulin 1)
- CKB (creatine kinase B)
- IL17RB (interleukin 17 receptor B)
- AMD1 (adenosylmethionine decarboxylase 1)
- CXCL14 (C-X-C motif chemokine ligand 14)
- NFIL3 (nuclear factor, interleukin 3 regulated)
- TFF1 (trefoil factor 1)
- SOX4 (SRY-box transcription factor 4)
- S100A10 (S100 calcium binding protein A10)
- SST (somatostatin)
- IL13RA2 (interleukin 13 receptor subunit alpha 2)
- TSPAN13 (tetraspanin 13)
- COG7 (component of oligomeric golgi complex 7)
- ENPP2 (ectonucleotide pyrophosphatase/phosphodiesterase 2)
- LAPTM4B (lysosomal protein transmembrane 4 beta)
- PI3 (peptidase inhibitor 3)
- TENT5C (terminal nucleotidyltransferase 5C)
- SCG2 (secretogranin II)

Down-regulated or lower (27):
GSTA4, CD69, MAL, CNOT4, LDHB, CAV2, C1orf116, RNF111, LYST, BAD, GBP1, NAV2, TACSTD2, RUNX1, LTF, IFI16, RARRES1, MME, SLC7A11, SRGN, ALOX5, S100A6, CDK14, CCNF, EFEMP1,
RPS4Y1, TFAP2A
